Gene list: Low-Complexity Hnrnpg Co-Transcriptional Pausing GSE114311 3
Species: Homo sapiens
Database: Enrichr library RNAseq Automatic GEO Signatures Human
Study: GSE114311
Set type: genes differentially expressed between conditions of a GEO RNA-seq study

Up-regulated or higher (250):
ARRDC4 TSPAN7 B4GALT1 KLRC2 TRIB1 KIAA0319 ZNF169 ARHGAP36 AC011043.1 MLPH ETV4 TCF20 WDR31 OVOS2P ADAM20P1 INSIG1 WNT2B PLAC1 MAGEA3 SMAP2 SV2B SPATA17 SERPINE2 DPP10 BRCA1
SERPINF1 PPM1J TCIM COX6B2 GEM DCAF4L1 ASNS IAPP FTLP12 TM6SF1 EIF5AL1 HGD KRTAP19-1 OGN HEY1 NOVA2 VMA21 SNAI2 MGAM2 NPM1P9 CRYGS AC009245.3 CA2 CLDN2 RP11-119H12.4
TVP23A CLEC1A KIAA1217 ART3 SLC7A3 MAOB AK3 PSAT1 NCMAP MTRNR2L8 FOSB CEACAMP10 XBP1 DPAGT1 MED28P7 HIVEP2 PLA2G2C PPIAP3 ANKRD29 MTHFD2 PAPOLB ZNF337 USP3 RP11-599J14.2 ADAMTS16
ZNF18 GPRC5A EIF4E1B OPN1SW KAT14 RP11-141C7.2 GON7 ANKRD34B CERS5 METTL21EP SGPP2 DPP4 FRMPD3 MSH5-SAPCD1 HERPUD1 SERPINE3 TTC23L ADCY10 PAPSS2 RP11-613F22.6 ARHGEF6 ADAMTS1 AC021876.4 S100P CYP21A1P
DUSP5 ETV5 CDS2 CXCR4 KLK7 ALDOB C1QL3 AKAP17BP MAP1LC3B2 TSPAN2 RP11-677M14.5 GLA SH3RF2 CNGA4 F2RL2 SV2C NPIPB4 RP5-1056L3.3 SARAF RP11-114F3.5 SKAP1 PDE1C RP11-161H23.10 OSTN CR848007.2
KLF9 ESCO1 HIVEP1 CD4 GPRASP1 BTBD7P1 RPL7P23 GNG4 MGAM RNF222 MSANTD2 RP4-791K14.2 PDLIM1P4 GARIN1B BANK1 RP11-108K14.8 SULF1 GOLGA6L9 RBP5 NPM1P39 ASNSP1 LRRC73 CTDSP2 CXCL8 AP000351.3
SLC25A16 BOLL WDR38 MYOM2 RP11-296A16.1 AGBL1 MASP2 CCND1 PSMD5 DYNAP PPFIBP2 CNGB3 PARP14 ADNP GABRG3 HTN1 TUBA1A RLF AMY2B HSPA12A HAS2 SFRP1 WNT8B CACNB2 KCNAB3
ZNF101P2 CTC-471F3.5 GS1-259H13.13 LIPA IRF4 TAT CCND2 LRIT3 TAS2R64P CYP2C18 SLCO5A1 RSL24D1P3 NEFH TEKT3 AC009133.23 CNPY1 AC018641.7 LRATD2 AC018638.1 RP11-153I24.5 RAB6C-AS1 CLDN10 RNF122 SCN3A AC111200.2
DEPTOR TCEAL7 AFF2 MILR1 CDRT4 GPR50 AC005682.6 TNC RALGAPA1P1 RP11-616K22.1 LAMA4 PCDH11Y ALDH8A1 LRRC25 CCDC28A-AS1 OPN3 ALDH1L2 VIL1 MRPL40P1 TM4SF20 AC009022.1 TAC4 NAALAD2 RP13-254B10.1 RP4-713B5.2
TNFRSF10A TMEM69 MTMR7 LINC03124 RP11-1021N1.1 CTH NAIP CFAP43 CASP8AP2 FBXO24 PPP1R3E ATP5PDP4 PPP2R5A CMYA5 CNKSR1 IGHVII-20-3 HAVCR2 APC INHBE AC243734.1 FGL2 SFTA3 SHISA7 AC138035.3 NREP

Down-regulated or lower (250):
MISFA, RP11-168J18.6, LILRB3, TBX3, DDX25, SLC16A11, CT476828.20, RP11-203L2.3, PLSCR2, FSBP, SPDYE10, RP1-130L23.1, PDPK2P, SCUBE2, AC145212.2, IL31, ABCC13, MUC2, AC132008.1, CD22, RPS4XP5, ARHGAP30, CH507-9B2.4, ORMDL3, GOLGA2P10,
RSRP1, HP, KCNK12, MARK2P9, FAM90A1, COL16A1, GRIN2C, CH17-164J11.1, AC069368.3, ACOX2, GUCY1B2, FAM181B, KLHDC1, APOBEC3H, OR1F2P, PTCRA, CPB1, MMP19, NUP210L, INPP5D, PDX1, RP11-718B12.1, CICP3, SNX32, NCOR1P1,
SUCLA2P1, RP3-336K20__B.2, NR2E3, SHC3, HERC2P10, CDKN1B, CCDC89, PLK2, HMGA1P1, SLC35G6, C17orf107, DNAH10, SDR42E2, FAT4, OTOA, DBX2, EGR1, MYO18B, ADAMTS12, BTN3A3, CDKN1A, ZNF880, BFSP1, GOLGA6L17P, RASD1,
SERPINC1, H3C15, SPATA18, PFN1P3, RP11-195B21.3, RP11-2C24.5, KCND2, PDE2A, ITGAL, NPM2, SRGN, NECTIN4, FRMPD2, RP11-325P15.1, FOXI3, TEX14BP, TLX1, MYO15A, AP000593.5, TNFRSF10B, TNN, MYH3, CPNE9, AC084219.2, COX7BP1,
RP11-108O10.8, NHERF4, LHFPL4, UGT2B4, UBA7, MLH3, RP11-797H7.1, PXT1, ZNF461, LYG1, BTG2, ZNF750, RP1-27O5.3, RP11-364B14.3, SYCE1L, ECRG4, AC027682.1, PCDH17, NPHP3-ACAD11, TNXB, CCDC116, SNORC, ST8SIA5, EPM2AIP1, GTF2IRD2B,
GRHL3, SLC2A10, RP11-697E2.6, C2CD2, PLEKHS1, RAB7B, SPOCK2, SCNN1A, ZNF625, RP13-33H18.1, AC011933.2, BAMBI, SGK1, DPYS, GRK1, DHX9P1, CTB-167G5.6, FGF17, RP3-337H4.6, FAM81B, ANKRD18A, RP11-831H9.11, UCP3, SMPD1, PEAR1,
PHLDA3, CD72, RP11-157L3.11, TAGLN3, RBMX, FAM120C, KRTDAP, FN3K, ECM1, PBLD, DBIL5P, OR13E1P, AL135791.1, RP11-261B23.1, TOMM20L, HTRA1, CHRNG, CYP2E1, EVPL, RP11-382D8.5, PYY, FAM241B, PODN, TXNDC2, PNLDC1,
ZNF560, NDUFA3P1, GOLGA8UP, RP11-1134I14.4, AP000687.1, VAMP5, SEMA5A, S100A2, SERPINF2, PLIN1, MSX2, ANKDD1A, CABLES2, CHD5, TP53I3, TAL1, H3C14, ADCY4, B3GNT3, OR6L2P, LCT, LILRA6, PFN1P8, GARIN5B, DNALI1,
GALNT8, LSM12P1, CXCL2, BMP5, C4B, COL20A1, AC090094.1, LIF, DNAH10OS, MTMR9LP, HSP90B2P, RP5-874C20.8, RPS15AP10, ZNF425, SOX10, SOX4, MYBPHL, ALOX12P1, MYO7A, CDK5R1, PCDHB15, TMEM221, LANCL2, SRRM5, TNFRSF10D,
MYLK2, TPTE2P5, GYS2, FFAR4, SPMAP2L, TMEM140, ACTA2, DRP2, VRTN, TNFSF13B, AL034550.1, ACER2, KRT35, MSRA, TAF7L, LRTM3, VWA3A, RNF103-CHMP3, DNAJC1, DISP3, RNLS, RBM14-RBM4, ADAM28, SLC17A8, GPR179
